# GATA6 OE HESC HUMAN GSE69322 KSRMEDIA RNASEQ UP

Organism: Homo sapiens
Source: ChEA3 benchmark signatures
Content: genes that go up after a single transcription factor is knocked out, knocked down or overexpressed (GEO study)

Genes (144):
- ACTA2 (actin alpha 2, smooth muscle)
- ACTB (actin beta)
- ACTC1 (actin alpha cardiac muscle 1)
- ACTG1 (actin gamma 1)
- ACTN1 (actinin alpha 1)
- ADAM19 (ADAM metallopeptidase domain 19)
- AGRN (agrin)
- AHNAK (AHNAK nucleoprotein)
- ALDOA (aldolase, fructose-bisphosphate A)
- ANKRD1 (ankyrin repeat domain 1)
- ANXA6 (annexin A6)
- APLNR (apelin receptor)
- APOA1 (apolipoprotein A1)
- APOE (apolipoprotein E)
- ARHGDIA (Rho GDP dissociation inhibitor alpha)
- ATP6V0C (ATPase H+ transporting V0 subunit c)
- BSG (basigin (Ok blood group))
- CD81 (CD81 molecule)
- CFL1 (cofilin 1)
- CKB (creatine kinase B)
- CLDN6 (claudin 6)
- CNN2 (calponin 2)
- COL18A1 (collagen type XVIII alpha 1 chain)
- COL4A1 (collagen type IV alpha 1 chain)
- COL4A2 (collagen type IV alpha 2 chain)
- COL5A1 (collagen type V alpha 1 chain)
- COTL1 (coactosin like F-actin binding protein 1)
- CRABP1 (cellular retinoic acid binding protein 1)
- CST1 (cystatin SN)
- CST3 (cystatin C)
- CTSD (cathepsin D)
- DBN1 (drebrin 1)
- DLEC1 (DLEC1 cilia and flagella associated protein)
- EEF1D (eukaryotic translation elongation factor 1 delta)
- EIF1 (eukaryotic translation initiation factor 1)
- EIF3B (eukaryotic translation initiation factor 3 subunit B)
- EIF3C (eukaryotic translation initiation factor 3 subunit C)
- EIF4A1 (eukaryotic translation initiation factor 4A1)
- EMILIN2 (elastin microfibril interfacer 2)
- ENO1 (enolase 1)
- EPN1 (epsin 1)
- FARP1 (FERM, ARH/RhoGEF and pleckstrin domain protein 1)
- FBLN2 (fibulin 2)
- FBN2 (fibrillin 2)
- FLNA (filamin A)
- FLNB (filamin B)
- FLNC (filamin C)
- FN1 (fibronectin 1)
- FSCN1 (fascin actin-bundling protein 1)
- FTH1 (ferritin heavy chain 1)
- FTL (ferritin light chain)
- GAPDH (glyceraldehyde-3-phosphate dehydrogenase)
- GATA6 (GATA binding protein 6)
- GSTP1 (glutathione S-transferase pi 1)
- HHLA1 (HHLA1 neighbor of OC90)
- HMGA1 (high mobility group AT-hook 1)
- HSPG2 (heparan sulfate proteoglycan 2)
- IGFBP2 (insulin like growth factor binding protein 2)
- IGFBP4 (insulin like growth factor binding protein 4)
- ITGA5 (integrin subunit alpha 5)
- KRT18 (keratin 18)
- KRT19 (keratin 19)
- KRT8 (keratin 8)
- LAMA1 (laminin subunit alpha 1)
- LAPTM4B (lysosomal protein transmembrane 4 beta)
- LIN28A (lin-28 RNA binding posttranscriptional regulator A)
- MAZ (MYC associated zinc finger protein)
- MBOAT7 (membrane bound acylglycerophosphatidylinositol O-acyltransferase MBOAT7)
- MIDN (midnolin)
- MMP15 (matrix metallopeptidase 15)
- MT-ATP6 (mitochondrially encoded ATP synthase 6)
- MT-CO2 (mitochondrially encoded cytochrome c oxidase II)
- MT-CYB (mitochondrially encoded cytochrome b)
- MT-ND1 (mitochondrially encoded NADH dehydrogenase 1)
- MT-ND2 (mitochondrially encoded NADH dehydrogenase 2)
- MT-ND3 (mitochondrially encoded NADH dehydrogenase 3)
- MT-ND4 (mitochondrially encoded NADH dehydrogenase 4)
- MT-ND6 (mitochondrially encoded NADH dehydrogenase 6)
- MTATP6P1 (MT-ATP6 pseudogene 1)
- MYADM (myeloid associated differentiation marker)
- MYBL2 (MYB proto-oncogene like 2)
- MYH9 (myosin heavy chain 9)
- MYL9 (myosin light chain 9)
- NECTIN2 (nectin cell adhesion molecule 2)
- OAZ1 (ornithine decarboxylase antizyme 1)
- P4HB (prolyl 4-hydroxylase subunit beta)
- PDLIM7 (PDZ and LIM domain 7)
- PFKP (phosphofructokinase, platelet)
- PFN1 (profilin 1)
- PKM (pyruvate kinase M1/2)
- PLEC (plectin)
- PORCN (porcupine O-acyltransferase)
- PSMD2 (proteasome 26S subunit ubiquitin receptor, non-ATPase 2)
- PTMS (parathymosin)
- PXMP2 (peroxisomal membrane protein 2)
- RACK1 (receptor for activated C kinase 1)
- RGS5 (regulator of G protein signaling 5)
- RHOBTB3 (Rho related BTB domain containing 3)
- RPL10A (ribosomal protein L10a)
- RPL18 (ribosomal protein L18)
- RPL18A (ribosomal protein L18a)
- RPL19 (ribosomal protein L19)
- RPL28 (ribosomal protein L28)
- RPL3 (ribosomal protein L3)
- RPL36 (ribosomal protein L36)
- RPL8 (ribosomal protein L8)
- RPLP0 (ribosomal protein lateral stalk subunit P0)
- RPLP1 (ribosomal protein lateral stalk subunit P1)
- RPLP2 (ribosomal protein lateral stalk subunit P2)
- RPS15 (ribosomal protein S15)
- RPS19 (ribosomal protein S19)
- RPS2 (ribosomal protein S2)
- RPS28 (ribosomal protein S28)
- RPS3 (ribosomal protein S3)
- RPS4X (ribosomal protein S4 X-linked)
- RRBP1 (ribosome binding protein 1)
- S100A11 (S100 calcium binding protein A11)
- S100A9 (S100 calcium binding protein A9)
- SEC61A1 (SEC61 translocon subunit alpha 1)
- SEPTIN9 (septin 9)
- SERPINB9 (serpin family B member 9)
- SERPINE2 (serpin family E member 2)
- SERPINH1 (serpin family H member 1)
- SHISA5 (shisa family member 5)
- SLC2A3 (solute carrier family 2 member 3)
- SLC3A2 (solute carrier family 3 member 2)
- SLC7A5 (solute carrier family 7 member 5)
- SPTAN1 (spectrin alpha, non-erythrocytic 1)
- TAGLN (transgelin)
- TAGLN2 (transgelin 2)
- THBS1 (thrombospondin 1)
- TLN1 (talin 1)
- TMSB10 (thymosin beta 10)
- TNC (tenascin C)
- TNFRSF21 (TNF receptor superfamily member 21)
- TPI1 (triosephosphate isomerase 1)
- TPM2 (tropomyosin 2)
- TRIM28 (tripartite motif containing 28)
- TUBB4B (tubulin beta 4B class IVb)
- UBB (ubiquitin B)
- UBC (ubiquitin C)
- VIM (vimentin)
- WDR1 (WD repeat domain 1)
- ZYX (zyxin)
